CPC009 HEPG2 6H-BRD-A16820783-10.0
Homo sapiens, Enrichr library LINCS L1000 Chem Pert

Set type: genes differentially expressed after treatment with a drug or compound
Resource: https://clue.io/

Up-regulated or higher (89):
- ACSBG1 (acyl-CoA synthetase bubblegum family member 1)
- ALDH3B1 (aldehyde dehydrogenase 3 family member B1)
- AOX1 (aldehyde oxidase 1)
- AP1M2 (adaptor related protein complex 1 subunit mu 2)
- AQP1 (aquaporin 1 (Colton blood group))
- ARID4B (AT-rich interaction domain 4B)
- ARIH1 (ariadne RBR E3 ubiquitin protein ligase 1)
- ASXL2 (ASXL transcriptional regulator 2)
- ATP11A (ATPase phospholipid transporting 11A)
- ATP5F1D (ATP synthase F1 subunit delta)
- BAHCC1 (BAH domain and coiled-coil containing 1)
- BLVRB (biliverdin reductase B)
- BMP10 (bone morphogenetic protein 10)
- C1orf35 (chromosome 1 open reading frame 35)
- CACNG4 (calcium voltage-gated channel auxiliary subunit gamma 4)
- CACNG5 (calcium voltage-gated channel auxiliary subunit gamma 5)
- CALM1 (calmodulin 1)
- CAPN9 (calpain 9)
- CARMIL1 (capping protein regulator and myosin 1 linker 1)
- CASP1 (caspase 1)
- CCHCR1 (coiled-coil alpha-helical rod protein 1)
- CD84 (CD84 molecule)
- CDC40 (cell division cycle 40)
- CDK19 (cyclin dependent kinase 19)
- CEP135 (centrosomal protein 135)
- CHCHD7 (coiled-coil-helix-coiled-coil-helix domain containing 7)
- CHRNA3 (cholinergic receptor nicotinic alpha 3 subunit)
- CIB2 (calcium and integrin binding family member 2)
- CLDN15 (claudin 15)
- CMAS (cytidine monophosphate N-acetylneuraminic acid synthetase)
- COLGALT2 (collagen beta(1-O)galactosyltransferase 2)
- COPZ2 (coat protein complex I subunit zeta 2)
- COX5A (cytochrome c oxidase subunit 5A)
- CPN2 (carboxypeptidase N subunit 2)
- CRAT (carnitine O-acetyltransferase)
- CROCC (ciliary rootlet coiled-coil, rootletin)
- CYLD (CYLD lysine 63 deubiquitinase)
- CYP51A1 (cytochrome P450 family 51 subfamily A member 1)
- DDX28 (DEAD-box helicase 28)
- DKK3 (dickkopf Wnt signaling pathway inhibitor 3)
- DMWD (DM1 locus, WD repeat containing)
- DNAH6 (dynein axonemal heavy chain 6)
- DNASE1L1 (deoxyribonuclease 1 like 1)
- DPT (dermatopontin)
- EHMT1 (euchromatic histone lysine methyltransferase 1)
- EMC8 (ER membrane protein complex subunit 8)
- ENDOU (endonuclease, poly(U) specific)
- EPOR (erythropoietin receptor)
- EXOG (exo/endonuclease G)
- FAIM (Fas apoptotic inhibitory molecule)
- H4C4 (H4 clustered histone 4)
- HEBP1 (heme binding protein 1)
- HEMK1 (HemK methyltransferase 1, mitochondrial release factors N(5)-glutamine)
- HLA-DRA (major histocompatibility complex, class II, DR alpha)
- HLF (HLF transcription factor, PAR bZIP family member)
- HLTF (helicase like transcription factor)
- HNF4G (hepatocyte nuclear factor 4 gamma)
- HOMER2 (homer scaffold protein 2)
- HTR5A (5-hydroxytryptamine receptor 5A)
- IL16 (interleukin 16)
- ITCH (itchy E3 ubiquitin protein ligase)
- JPT2 (Jupiter microtubule associated homolog 2)
- KLHL26 (kelch like family member 26)
- LAMA2 (laminin subunit alpha 2)
- LAP3 (leucine aminopeptidase 3)
- LARP1 (La ribonucleoprotein 1, translational regulator)
- MCTP1 (multiple C2 and transmembrane domain containing 1)
- NALF1 (NALCN channel auxiliary factor 1)
- NPEPL1 (aminopeptidase like 1)
- NR3C1 (nuclear receptor subfamily 3 group C member 1)
- NTRK2 (neurotrophic receptor tyrosine kinase 2)
- OR10J1 (olfactory receptor family 10 subfamily J member 1)
- PKLR (pyruvate kinase L/R)
- PPP6R1 (protein phosphatase 6 regulatory subunit 1)
- RAC2 (Rac family small GTPase 2)
- REEP4 (receptor accessory protein 4)
- RIPOR1 (RHO family interacting cell polarization regulator 1)
- RPA1 (replication protein A1)
- SH3BP5 (SH3 domain binding protein 5)
- SLC14A2 (solute carrier family 14 member 2)
- SLC5A6 (solute carrier family 5 member 6)
- SOX11 (SRY-box transcription factor 11)
- SPAG7 (sperm associated antigen 7)
- STK10 (serine/threonine kinase 10)
- SYTL2 (synaptotagmin like 2)
- TCERG1 (transcription elongation regulator 1)
- UTP14A (UTP14A small subunit processome component)
- VAMP3 (vesicle associated membrane protein 3)
- ZNF768 (zinc finger protein 768)

Down-regulated or lower (99):
- AAK1 (AP2 associated kinase 1)
- ABCC6 (ATP binding cassette subfamily C member 6)
- ABCC8 (ATP binding cassette subfamily C member 8)
- ACO2 (aconitase 2)
- ADAMTS8 (ADAM metallopeptidase with thrombospondin type 1 motif 8)
- ADGRB1 (adhesion G protein-coupled receptor B1)
- AGGF1 (angiogenic factor with G-patch and FHA domains 1)
- AGXT (alanine--glyoxylate aminotransferase)
- AKR7A3 (aldo-keto reductase family 7 member A3)
- AMOT (angiomotin)
- AMZ2 (archaelysin family metallopeptidase 2)
- ANK2 (ankyrin 2)
- APEH (acylaminoacyl-peptide hydrolase)
- APRT (adenine phosphoribosyltransferase)
- ARFRP1 (ARF related protein 1)
- ARTN (artemin)
- ASMT (acetylserotonin O-methyltransferase)
- ATP5PO (ATP synthase peripheral stalk subunit OSCP)
- ATP9A (ATPase phospholipid transporting 9A)
- ATXN7L1 (ataxin 7 like 1)
- B3GALT1 (beta-1,3-galactosyltransferase 1)
- B4GALT4 (beta-1,4-galactosyltransferase 4)
- BABAM2 (BRISC and BRCA1 A complex member 2)
- BAD (BCL2 associated agonist of cell death)
- BAHD1 (bromo adjacent homology domain containing 1)
- BEND5 (BEN domain containing 5)
- BMP3 (bone morphogenetic protein 3)
- BTF3 (basic transcription factor 3)
- CAPNS1 (calpain small subunit 1)
- CAPRIN1 (cell cycle associated protein 1)
- CASKIN2 (CASK interacting protein 2)
- CASP10 (caspase 10)
- CASP6 (caspase 6)
- CCDC7 (coiled-coil domain containing 7)
- CCNC (cyclin C)
- CD68 (CD68 molecule)
- CEP104 (centrosomal protein 104)
- CHML (CHM like Rab escort protein)
- CHST3 (carbohydrate sulfotransferase 3)
- CLCNKB (chloride voltage-gated channel Kb)
- CPNE6 (copine 6)
- CSNK1A1 (casein kinase 1 alpha 1)
- DNTTIP2 (deoxynucleotidyltransferase terminal interacting protein 2)
- DOCK6 (dedicator of cytokinesis 6)
- DOCK9 (dedicator of cytokinesis 9)
- DPT (dermatopontin)
- DTL (denticleless E3 ubiquitin protein ligase adapter)
- DUOX2 (dual oxidase 2)
- EDA (ectodysplasin A)
- EIF4B (eukaryotic translation initiation factor 4B)
- EIF5 (eukaryotic translation initiation factor 5)
- ELOC (elongin C)
- ELSPBP1 (epididymal sperm binding protein 1)
- ERG (ETS transcription factor ERG)
- FBLN1 (fibulin 1)
- FN1 (fibronectin 1)
- FUT9 (fucosyltransferase 9)
- GABBR2 (gamma-aminobutyric acid type B receptor subunit 2)
- GORASP2 (golgi reassembly stacking protein 2)
- GP2 (glycoprotein 2)
- HAB1
- HNRNPD (heterogeneous nuclear ribonucleoprotein D)
- HTR3A (5-hydroxytryptamine receptor 3A)
- ICAM3 (intercellular adhesion molecule 3)
- IGHM (immunoglobulin heavy constant mu)
- ILK (integrin linked kinase)
- ITGA2B (integrin subunit alpha 2b)
- ITGBL1 (integrin subunit beta like 1)
- JADE2 (jade family PHD finger 2)
- MAU2 (MAU2 sister chromatid cohesion factor)
- MBNL2 (muscleblind like splicing regulator 2)
- MCOLN1 (mucolipin TRP cation channel 1)
- MFNG (MFNG O-fucosylpeptide 3-beta-N-acetylglucosaminyltransferase)
- NMT1 (N-myristoyltransferase 1)
- NOS2 (nitric oxide synthase 2)
- NRF1 (nuclear respiratory factor 1)
- OXCT1 (3-oxoacid CoA-transferase 1)
- POLR1HASP (POLR1H antisense, pseudogene)
- PRSS23 (serine protease 23)
- PSMD10 (proteasome 26S subunit, non-ATPase 10)
- TARBP1 (tRNA guanosine 2 -O-methyltransferase TARBP1)
- TMCO1 (transmembrane and coiled-coil domains 1)
- TMEM97 (transmembrane protein 97)
- UTP25 (UTP25 small subunit processome component)
- WASHC3 (WASH complex subunit 3)
- ZBTB3 (zinc finger and BTB domain containing 3)
- ZNF821 (zinc finger protein 821)
- ZNF839 (zinc finger protein 839)
- ZNF84 (zinc finger protein 84)
- ZNF862 (zinc finger protein 862)
- ZNF93 (zinc finger protein 93)
- ZNHIT1 (zinc finger HIT-type containing 1)
- ZNRF4 (zinc and ring finger 4)
- ZP2 (zona pellucida glycoprotein 2)
- ZPBP (zona pellucida binding protein)
- ZRSR2 (zinc finger CCCH-type, RNA binding motif and serine/arginine rich 2)
- ZSCAN12 (zinc finger and SCAN domain containing 12)
- ZYX (zyxin)
- ZZEF1 (zinc finger ZZ-type and EF-hand domain containing 1)
